Organism: Homo sapiens
Source: Enrichr library Disease Perturbations from GEO
Set type: genes differentially expressed in disease samples or models against controls
Resource: http://www.ncbi.nlm.nih.gov/geo/

Up-regulated or higher (322):
RPS11, ARL6IP5, LBH, SGCE, DNAJA1, RPL11, MARCKS, ASAP2, RPS15, LINC00623, SHC1, CCN2, LRRC15, SRP14, LOC91548, YWHAZ, H3P6, PSD3, ASPN, PTTG1IP, PXYLP1, HIF1A, COL5A2, CDC50A, TREM1,
RSPH10B2, PFKFB3, RPLP0, DPP4, NREP, SRSF9, FBN1, RASEF, GPNMB, DSTN, TJP1, LGALS3, CRIM1, AKR1C1, BASP1, CSRP1, RPS6, LUM, NSA2, DNAJB11, XIST, CDO1, SEC13, TSIX, PALLD,
ZRANB2, GREM1, ANXA2, PXDN, RPL27A, CD63, NBPF10, RPL39, FTL, NDRG1, NFKBIZ, DDIT4, LOC100505937, HMGN1, LOC100507328, PALM2AKAP2, STARD9, RPL13A, OGN, TXNDC5, SARAF, RPL5, YTHDF1, COL5A1, COL14A1,
HUWE1, ADIRF, DAAM2, CANX, MEA1, RPL24, MMP9, LOC399491, CALM2, RHOA, MUC3A, EIF4H, DPYSL2, TCEAL4, ACTA2, IGFBP7, SELENOF, EPB41L2, SERPINE1, ZNF721, LAMC1, ITGB1, KLHL42, RPL7, ZSCAN29,
EPS8, CALU, AIDA, DPT, LOC100506828, IGFBP3, VIM, HNRNPH1, RPS7, MEIS3P1, TAGLN, RPS13, YWHAE, RPL8, IQGAP1, EVI2A, IGFBP5, CTSK, AEBP1, CBX1, LDHA, TMSB10, RPL3, PNO1, RPL23,
RTN4, TMEM47, IGFBP4, EGR1, COL18A1, MALAT1, RPL23A, HLA-C, TIMP2, FBXW12, ITGA5, LRRC37A4P, PET100, MXRA5, TBX5, TPM2, CRTAC1, LOC100508591, CAPN2, LOC100510649, NBPF15, PRR11, GDI2, FKSG49, CAV1,
HNRNPK, SEM1, NBPF11, ANXA5, DYNC1I2, MYL12B, HMGB1, PEA15, CALD1, EEF1G, GJA1, EDIL3, DKK3, ZC3H11A, HMGN3, COL4A2, FZD1, SHLD2, ILK, FN1, RPLP2, LOC100505608, RPL19, SPP1, PPP1CB,
SPTBN1, LOC100288069, C1S, MYL6, FSTL1, COPG1, FAT1, HSP90B1, TXN, PDIA4, RPS8, MRFAP1, HSPA8, FKBP1A, QNG1, SPIN1, NOTCH2NLA, GOLM1, RCN1, H3-3B, COL6A3, CNN3, SULF1, TMEFF2, AKR1C2,
ANXA1, OPHN1, NIBAN1, SPARC, HNRNPA1L2, SMG1P3, EMP1, EEF1A1P9, HNRNPA1P10, GAPDH, RPL21, POSTN, RPL30, H1-0, TMSB4X, HLTF, VCL, PPIA, ACTB, MYL9, TWIST1, ARPC2, SRSF2, SUMO2, CD99,
JAG1, FTH1, LAPTM4A, RPS25, DNM3OS, TPT1, SERINC1, COL12A1, RPS18, RPL13AP6, ANGPTL2, COL4A1, GARS1, ATF4, VMP1, RPS16, RPL17, THBS2, PODXL, TOMM22, PTMA, RAP1B, ABHD2, GNG10, S100A6,
RPS14P3, RPL32, NBL1, PRRX1, MGP, CTHRC1, RGS2, RPL9, EIF3E, PTENP1, TWSG1, SLC38A2, DDR2, NACA, MIR21, CFL1, TGFBI, TNC, COL3A1, EEF1B2, ANXA4, RPS3A, SLC35D4, TP53I3, ZMPSTE24,
SYNE3, ACTA2-AS1, TUBB6, PDIA3, SCD, PGAM1, EEF1A1, OCIAD1, FOS, DYNLT3, HNRNPDL, S100A10, HNRNPA2B1, NPIPA1, TUBA1A, CD9, PFKP, HMGN2, DDX5, COL1A1, RPL41, TPM4, MYH11, AARS1, MATN2,
H2AZ1, CAP1, SLC25A3, MT-ND2, TUBA1B, RAB6C, PKD1P1, COL1A2, CLIC1, RPL6, LGALS1, LIMA1, TUBA1C, GALNT15, NOTCH3, CDK2AP1, THBS3, COLCA1, CALM1, ACTG1, CLIC4, KDELR2

Down-regulated or lower (277):
C3, RPS4Y1, ASB8, PRELP, CRYAB, NDRG2, MT1H, AK1, SERPINA3, CLEC3B, HLA-DRB5, COMMD9, SLN, XIRP1, HTRA4, GPAT2, MUC5AC, CHST2, MT2A, HBA1, TNMD, RAPGEF3, GJB2, SOD3, PGM1,
FGF10, PINK1, TNNT1, ASB13, C1QC, RARRES1, RYR1, MYOZ1, NRAP, ATP5MJ, CLU, PTMS, XIRP2, HRC, CRTAP, BOC, ALDH1A1, LMO2, OST4, CKM, SNHG19, LENG8, MYOM2, EFEMP2, ITGBL1,
HLA-DRB1, NDNF, COL2A1, RPL38, TNNC2, SORBS1, SIDT2, ANGPTL7, CYB5R3, SEC61G, GSDMD, TIMD4, TIMP1, CMKLR2, SYNPO2L, SCRG1, CCDC80, YBX3, ASB5, STEAP4, RPS21, COX7A1, THBS4, CYBB, GPX3,
APOBEC2, MT1E, CD81, CHI3L1, IFITM2, BCL6, RPL35, MYOM1, VSIG4, SERPING1, NOP53, MT1HL1, COX6C, YWHAQ, TCAP, TUBA4A, MYBPC1, GBP2, MYH1, CYP21A2, MMP3, HLA-DRA, TNNT3, FOLR1, RPL34,
RPS5, SERF2, HJV, ANKRD19P, CD74, SFN, CFH, MEF2C, RPS29, EIF3L, SCARNA17, CSRP3, NPC2, PYGM, ANKRD2, VCAM1, MT-ND4, PSAP, MYBPC2, CKMT2, D2HGDH, NET1, MT1X, HOXD4, CDR1,
UBXN6, ALDH2, S100A8, CHAD, WWP2, HBB, MYL1, C4orf54, SNHG6, MYL2, TNNI2, EIF5B, BGN, SMPX, HEXB, RPS28, FOXO6, RPL36AL, SIGLEC1, LGMN, LYZ, MMP1, NFE2L1, TCEAL2, TMEM258,
MYL3, PRG4, GAR1, CFD, ATP5PO, COXFA4L2, CA3, TMA7, RASA4B, ACTC1, MT-CO1, ACVRL1, CMYA5, TCF25, MARCO, RPA3, COMMD6, ZDHHC11, FXYD6, SAA2, MYH2, STIMATE, SAT1, RPPH1, SERPINA1,
PTPRO, SH3BGRL3, MT-ND3, SCARNA2, MYH7, AMPD1, RPL36A, PCOLCE2, CASQ1, NPIPB5, RPL37A, VAMP8, APLP2, COMP, MYH6, MIR663AHG, SCARA5, GJB6, MYL6B, MB, CCDC3, ACTA1, HLA-A, PAF1, HMOX1,
IFI30, COPZ2, HAUS7, KLHL41, SELENOW, FOLR2, RPUSD4, NDN, BAIAP2-DT, PGGHG, LMOD2, TTN, MT-ND6, UBB, TNXB, NCF1C, PPP1R3C, GDI1, SLPI, TRDN, PLA2G2A, GSN, GTF2F1, APP, ROMO1,
MT-CO3, TNNI1, HLA-E, EEF1D, TXNIP, HTRA1, NUPR1, FGL2, PELP1, ATP5ME, TMOD4, RNASE1, CD163, SHMT2, MRC1, SOD1, ZNF205, TTN-AS1, CFI, MYOT, TOMM7, MYL11, PLTP, XAF1, CLIC5,
TMEM196, AIF1, CRIP1, ACTN2, ECRG4, STUB1, BOLA2B, ANP32B, PLVAP, NEB, ENGASE, TNNC1, H19, CD55, TLE5, MYO18A, TIMP3, MRPL33, C1R, FCGR3A, TYROBP, COLEC12, RPL13, FBLN1, DAB2,
UBC, CD14

Gene list: Tendonopathy 971 human GSE26051 sample 470
Study: GSE26051
